CPC016 HEPG2 6H-puromycin dihydrochloride-10.0
Homo sapiens, Enrichr library LINCS L1000 Chem Pert

Set type: genes differentially expressed after treatment with a drug or compound
Resource: https://clue.io/

Up-regulated or higher (39):
- ZNF586 (zinc finger protein 586)
- PRDM16 (PR/SET domain 16)
- KLHL21 (kelch like family member 21)
- APOC1 (apolipoprotein C1)
- ERLIN1 (ER lipid raft associated 1)
- IGFBP1 (insulin like growth factor binding protein 1)
- CCR3 (C-C motif chemokine receptor 3)
- GOLGB1 (golgin B1)
- HAUS5 (HAUS augmin like complex subunit 5)
- DICER1 (dicer 1, ribonuclease III)
- EPB41L2 (erythrocyte membrane protein band 4.1 like 2)
- EEF1A2 (eukaryotic translation elongation factor 1 alpha 2)
- HSPH1 (heat shock protein family H (Hsp110) member 1)
- MELK (maternal embryonic leucine zipper kinase)
- TBC1D9B (TBC1 domain family member 9B)
- SOX11 (SRY-box transcription factor 11)
- NREP (neuronal regeneration related protein)
- RBM15B (RNA binding motif protein 15B)
- COPS8 (COP9 signalosome subunit 8)
- ASRGL1 (asparaginase and isoaspartyl peptidase 1)
- TCF12 (transcription factor 12)
- CCL25 (C-C motif chemokine ligand 25)
- ST8SIA3 (ST8 alpha-N-acetyl-neuraminide alpha-2,8-sialyltransferase 3)
- ADH5 (alcohol dehydrogenase 5 (class III), chi polypeptide)
- HSP90B1 (heat shock protein 90 beta family member 1)
- CORO1A (coronin 1A)
- ERG (ETS transcription factor ERG)
- IGHM (immunoglobulin heavy constant mu)
- PHGDH (phosphoglycerate dehydrogenase)
- SLC25A46 (solute carrier family 25 member 46)
- RITA1 (RBPJ interacting and tubulin associated 1)
- ADGRE5 (adhesion G protein-coupled receptor E5)
- MAIP1 (matrix AAA peptidase interacting protein 1)
- ACTL8 (actin like 8)
- APOE (apolipoprotein E)
- RASGRP2 (RAS guanyl releasing protein 2)
- BSPRY (B-box and SPRY domain containing)
- KIF5C (kinesin family member 5C)
- HNF4G (hepatocyte nuclear factor 4 gamma)

Down-regulated or lower (20):
AFF1, AJAP1, ATN1, BMAL1, BRAP, CACNA1I, CASP1, CTRB2, DCAF6, DOCK6, GABBR2, IFT122, IL13RA1, NFIB, NFX1, NR3C1, PIK3C2B, PTPRC, WWC2, XK
